# Argonaute-1 Binds Enhancers Constitutive GSE56826 1

Organism: Homo sapiens
Source: Enrichr library RNAseq Automatic GEO Signatures Human
Set type: genes differentially expressed between conditions of a GEO RNA-seq study

Up-regulated or higher (250):
TIMP3, ZFYVE1, CEMIP2, BTG2, ITGB5, EIF4A2, ACER2, NR1H3, GPR87, BNIPL, PTGR1, ACAD11, PCDH10, NMRK1, MT-ND6, SLC2A10, MUC20, CITED2, CAPN9, PLA2G4C, CDKL5, TRIM16L, CDH18, KLHL35, SYTL2,
TESC, ENC1, BCAS1, ERBB2, CALCR, KCNK5, ALDH3B1, TBC1D9, ZG16B, ATP13A4, LOXL4, KHNYN, BCL2L1, ABCC2, SOWAHB, CACNG6, FSTL4, SCNN1A, PLEKHG4, BBC3, NT5E, SIDT1, SQOR, INHBB, CCDC125,
TRIM16, RBMS1, PHLDA3, TTC9, PAPSS2, IDNK, SLC1A1, CRIM1, ARHGEF37, TAGLN, SAT1, TXNIP, CASTOR1, AL135787.1, TSC22D3, ANXA3, NATD1, ST3GAL1, WBP2, TACSTD2, GDPD3, GRHL3, LRATD1, ADAD2, NEU1,
SLC26A11, MYO16, DGKD, FAM161B, MYL5, DUSP16, SLC12A7, CMYA5, ACTA2, RND1, SMIM5, MYL12B, LIMA1, RPS27L, FLVCR2, ANK3, CACFD1, MAP2, NPNT, SH3BP5, LIN7A, NEDD4L, KLK6, KIAA0513, TMPRSS2,
NTN4, NQO1, VAMP5, UBE2H, ADAM2, LMO7, KRT7, CLDN4, EDA2R, SPIRE2, MALL, PPFIBP1, RPS6KA2, TYRP1, GTF2IP4, SUSD6, MAB21L4, TINCR, MATN3, TMEM140, CROT, STC1, C1QTNF6, KYNU, PCSK6,
PSD4, SLC29A3, CAPN2, SLFN5, WIPI1, CEACAM6, TBC1D2, CALCOCO1, NEK9, GAN, RAB11FIP1P1, SLC35C1, LRRC37A3, CLU, SH3YL1, PSD3, DSCAM, PSCA, AMTN, OTULINL, FA2H, ABCC5, FBXO32, DCDC2, NECTIN4,
GPNMB, CTNND2, HSPB8, ABCG2, KRT17, SPNS2, SQSTM1, AQP3, ANXA1, CDKN1A, DENND2D, PDLIM5, TCHH, SLC17A5, CLMN, PRR15, NRBP1, KIFAP3, RAB11FIP1, GPR157, MICAL1, HPN, DOCK8, TGFBI, PLK2,
SLC22A5, ATP2B4, EDEM1, SACK1E, CCDC170, TPRG1L, MVP, SYNPO, HMCN1, GADD45A, OPN3, HMOX1, ERP27, ALOX5, IQSEC2, KDM7A, BATF, ZFYVE21, LMCD1, RPL23AP87, ACTG2, CRABP2, LIPH, PLEKHA6, CRY2,
ELF3, ARSD, GPRC5A, PIK3IP1, CTSH, JAG1, SEMA3E, ID3, KRT13, ATG16L1, SRGAP1, H2BC21, MAP3K14, FHIP2A, LRRFIP2, AKR1C3, LHFPL2, TTBK1, STX3, HBP1, HS1BP3, CAV2, HMGCL, RNF43, CSRP1,
PLLP, SESN1, ZNF217, GNPDA1, MR1, SH3KBP1, UPK3A, RENBP, SLC20A2, GSN, ANXA4, GDF15, MYL12A, YPEL3, CASTOR3P, FGF18, CLEC3A, C2, PRSS8, SESTD1, TOM1L2, PBXIP1, THNSL2, SPATA18, PRSS22

Down-regulated or lower (250):
A4GALT ABCB6 ACLY ADAM15 AGO1 AGPAT1 ALKBH5 ANLN AREG ARHGAP11A ASCL1 ASF1B ATMIN AURKA AURKB BAP1 BLM BRCA1 BUB1 C12orf75 C1QBP C21orf58 CAMK2B CBX2 CCNA2
CCNB1 CCNB2 CCNF CCP110 CCT8 CD320 CDC20 CDC25B CDC45 CDCA3 CDCA5 CDCA8 CENPF CENPM CENPN CENPO CEP55 CEP78 CHAF1A CHLSN CHMP4B CHRNA5 CIT CKS1B CLN6
CNOT9 COL12A1 CPNE1 CRLF1 CTNNB1 CTPS1 CTSD CUL4A CYBA DDX39B DDX54 DUSP5 DYNC2I2 E2F1 E2F7 EGR3 EIF3A ENTPD8 EPHB2 ERLIN1 ESPL1 FANCC FANCD2 FANCI FEN1
FKBP5 FOXM1 GADD45GIP1 GALNT6 GINS2 GLA GPAA1 GRK6 GTSE1 H1-0 H1-10 H2AX HADHA HBS1L HES6 HJURP HMG20A HMGB2 HNRNPAB ICMT IDE IFRD2 IGFBP3 IGFBP5 IGSF1
IMPDH1 INCENP INIP IQGAP3 IRAK1 KDM4A KIF14 KIF18B KIF20A KIF23 KIF2C KIF4A KIFC1 KNSTRN KPNA2 KREMEN2 KRT6A LDHA LIG1 LMNB1 LMNB2 LRP8 LRRC8A LYPLA1 MARVELD1
MCM10 MCM2 MCM4 MCM5 MCM6 MCM7 MELK MEX3A MFGE8 MGAT5 MIR1199 MKI67 MLEC MRPL12 MTHFD1 MTHFD2 MYBL2 NAT10 NCAPD2 NCAPG2 NCAPH NDC80 NES NRM NSD2
NSUN2 NUP205 NUP62 NUSAP1 ODC1 PAGR1 PAQR4 PCK2 PCNA PDIA6 PGK1 PGP PHB2 PHF19 PHGDH PIMREG PIP4K2C PKMYT1 PLK1 PLK4 POLA2 POLD1 POLQ PPP1R14B PRC1
PRR11 PSMC3 PTPN11 PTTG1 PYCR3 QSER1 R3HDM1 RABL6 RACGAP1 RAD54L RBM38 RECQL4 RNASEH2A RNF26 RPL13A RPN1 RPN2 RRBP1 RRM1 RRM2 SACK1D SAMD1 SAPCD2 SBK1 SERPINA1
SERPINA3 SHH SHMT2 SLC19A1 SLC25A10 SLC25A23 SLC25A39 SLC2A1 SLC33A2 SLC35A4 SLC7A1 SLITRK6 SMC2 SNRPA SPAG5 SRPRA SSRP1 STIL SULF1 SYTL4 SZRD1 TACC3 TCF19 TCF3 TCOF1
TFDP1 THRAP3 TICRR TIMELESS TK1 TOP2A TP63 TPX2 TRIP13 TROAP TTL TUBA1B TUBB TUBB4B TXNDC5 TYMS UBE2C UBE2S UHRF1 UNC119B VPS52 WDR62 WDR82 XPO5 YARS2

Study: GSE56826
